# BRD-K60038276_-666_MCF7_6.0_h_10.0_um

Organism: Homo sapiens
Source: Harmonizome dataset LINCS L1000 CMAP Signatures of Differentially Expressed Genes for Small Molecules
Set type: small molecule perturbation
Association: gene-small molecule associations by differential expression of gene following small molecule perturbation
Measurement: gene expression by L1000 assay

Increased expression (11):
TNFSF10, IGFBP2, CSTA, H4C3, PRNP, ARMCX2, LPAR6, ARG2, 1060P11.3, DPYD, DENND1B

Decreased expression (7):
- FABP5 (fatty acid binding protein 5)
- TSPAN8 (tetraspanin 8)
- IGFBP4 (insulin like growth factor binding protein 4)
- TNC (tenascin C)
- ERO1A (endoplasmic reticulum oxidoreductase 1 alpha)
- DLC1 (DLC1 Rho GTPase activating protein)
- ME1 (malic enzyme 1)
